# CPC007 A375 24H-BRD-K39345836-10.0

Organism: Homo sapiens
Source: Enrichr library LINCS L1000 Chem Pert
Set type: genes differentially expressed after treatment with a drug or compound
Resource: https://clue.io/

Up-regulated or higher (90):
ASRGL1, RPAP1, ERLIN1, CDHR1, PKP3, P4HA2, NR0B1, TGFB2, GJB3, C2CD5, KAT8, CEP97, CD47, PTK2B, FRZB, CPD, TAF1A, AASS, ITCH, ELAVL2, RAD50, DTL, PMM2, CEP76, ADCY2,
CLIP1, PCCB, ABAT, HOMER2, SMNDC1, CALU, POLD4, NCR1, POLR2I, CASKIN2, ARL4A, MVP, SMC1A, ANKRD12, CAPRIN1, DDX28, SYNGR3, CLN3, AKAP13, METTL4, ERG, ALDH3A1, ESR1, FUT1, HLF,
AHNAK, PLCE1, AURKA, ZNF512B, UBQLN2, DDX18, GLO1, MISP, ARID4B, INTS9, B3GALT1, GSDME, DDB2, ALDOB, APOE, CEBPD, TAFAZZIN, BNC2, ARHGEF3, DEXI, ABCA1, NR0B2, XYLB, MAGOHB, TCERG1,
CD81, RECK, ODR4, TDRD3, EP300, EI24, NOC2L, ATF1, IL16, NR3C1, GNG5, EHMT1, MLLT11, GFAP, ERGIC3

Down-regulated or lower (47):
- ALOX5AP (arachidonate 5-lipoxygenase activating protein)
- ANAPC5 (anaphase promoting complex subunit 5)
- ANGEL2 (angel homolog 2)
- ANO10 (anoctamin 10)
- APBB2 (amyloid beta precursor protein binding family B member 2)
- ARHGAP11A (Rho GTPase activating protein 11A)
- ARL3 (ARF like GTPase 3)
- ATP6V0E1 (ATPase H+ transporting V0 subunit e1)
- ATP8B2 (ATPase phospholipid transporting 8B2)
- BAD (BCL2 associated agonist of cell death)
- BCLAF1 (BCL2 associated transcription factor 1)
- CAPNS1 (calpain small subunit 1)
- CAPRIN1 (cell cycle associated protein 1)
- CD69 (CD69 molecule)
- CDK10 (cyclin dependent kinase 10)
- CEP57 (centrosomal protein 57)
- CLEC16A (C-type lectin domain containing 16A)
- CLN3 (CLN3 lysosomal/endosomal transmembrane protein, battenin)
- CSNK2A1 (casein kinase 2 alpha 1)
- CSPG4 (chondroitin sulfate proteoglycan 4)
- CYLD (CYLD lysine 63 deubiquitinase)
- DDR2 (discoidin domain receptor tyrosine kinase 2)
- EBP (EBP cholestenol delta-isomerase)
- ECEL1 (endothelin converting enzyme like 1)
- EGFR (epidermal growth factor receptor)
- EID1 (EP300 interacting inhibitor of differentiation 1)
- ELAVL1 (ELAV like RNA binding protein 1)
- FAM53B (family with sequence similarity 53 member B)
- GABBR1 (gamma-aminobutyric acid type B receptor subunit 1)
- GPAA1 (glycosylphosphatidylinositol anchor attachment 1)
- GPLD1 (glycosylphosphatidylinositol specific phospholipase D1)
- HSPA13 (heat shock protein family A (Hsp70) member 13)
- ITCH (itchy E3 ubiquitin protein ligase)
- KCNK15 (potassium two pore domain channel subfamily K member 15)
- KIFBP (kinesin family binding protein)
- LPCAT4 (lysophosphatidylcholine acyltransferase 4)
- LSR (lipolysis stimulated lipoprotein receptor)
- NPRL3 (NPR3 like, GATOR1 complex subunit)
- NRSN2 (neurensin 2)
- NRTN (neurturin)
- PIGB (phosphatidylinositol glycan anchor biosynthesis class B)
- PIK3R3 (phosphoinositide-3-kinase regulatory subunit 3)
- PSME2 (proteasome activator subunit 2)
- RPL23AP7 (ribosomal protein L23a pseudogene 7)
- TEAD3 (TEA domain transcription factor 3)
- WNT7A (Wnt family member 7A)
- WSB2 (WD repeat and SOCS box containing 2)
